# BRD-K78438852

Organism: Homo sapiens
Source: Harmonizome dataset LINCS L1000 CMAP Chemical Perturbation Consensus Signatures
Set type: small molecule perturbation
Association: gene-small molecule associations by differential expression of gene following small molecule perturbation
Measurement: gene expression by L1000 assay

Increased expression (284):
MCM3AP, KHDRBS1, ZNF180, ADNP2, PATJ, ERCC3, PRPF40A, SETD1B, CNOT1, FAT1, SPECC1L, MCM9, RBM26, PPP1R9A, MTOR, YTHDF2, GTF2H2B, DDX43, CLOCK, ZNF606, CREBBP, BAZ1A, FAF2, CEP350, SON,
TRIP12, SRSF11, NUP50, NOTCH2NLA, TARP, TOP2B, SCUBE2, ANP32B, TMEM131, TLR3, ZNF112, NASP, ZNF84, SUZ12, FOXA1, SNRNP200, DNA2, BRD8, KIF13A, HNRNPM, BRWD1, AGO1, UBE4A, CA5B, MEIS2,
PARN, SEMA5A, AZF1, N4BP2L2, GM2A, BRD4, CHD8, TRRAP, TSGA10, INTS15, ALMS1, ZMPSTE24, PNN, KLHL22, EIF3B, GOLGA8H, AGBL2, RARS1, RUNX1, FOXM1, TMEM87A, IFT74, CELF1, CDC14B, COL21A1,
CHERP, PRDM10, CEP152, AEBP1, PHKA2, TRIM66, NINL, PRAME, ZNF562, CNOT9, SYNRG, IFT81, TRIM68, RAD54L2, REV1, ZNF764, IQCH, ZNF671, RAC1, NBPF10, REST, ZBED1, MCM6, ZNF83, ZNF3,
ZNF768, TRIM45, PIKFYVE, HHAT, ZNF217, WBP11, ATAD2B, BARD1, FAM169A, PNISR, EBLN2, DNAI7, DROSHA, RPGRIP1L, ZBBX, RBM15, USP47, WEE1, FSCN1, LPGAT1, GOLGA3, ZNF8, SFMBT1, ARFGEF1, HNRNPA1,
ROCK1, CLPX, HPS4, DNAJC16, ATP1B1, VSTM4, DNAI4, MORC2, SEC24B, TRIM52, TFAP2C, NOTCH2, CADPS2, FOXJ3, ZNF174, EMSY, DLG5, MYCBP2, ZBTB17, SORCS3, HERC2, OTUD4, NOL9, SETD4, NEK11,
HNRNPU, CDK13, SLC35E2B, GAL3ST4, NUP43, FAM168B, SLTM, SNX29, FNBP4, HNRNPR, MGAM, JAK1, CSPP1, SLC4A8, ZNF211, PRKD1, LAMB2, ZNF12, LOC155060, PLEKHA8P1, NFRKB, URGCP, GOLGA1, SETDB1, SNX1,
RAPGEF2, CLUHP3, USP12P1, KIF18B, P2RY1, FYCO1, ENPEP, EPS8L1, ZNF107, TLK1, TAOK1, ZNF200, MAGI2, ADNP, HNRNPH1, CUX1, EOGT, CCNT2, COL5A2, FAM193A, MAML1, ADAR, TTC21B, DYRK1A, ZNF518A,
MYBL1, MCM3, DDIT3, PRKAR1A, PRRC2C, GATAD1, ZC3H11A, ANGPTL4, ARHGAP1, SEMA4C, SEMA6A, SP4, ZNF638, SLC6A2, EGOT, ZBED5, DNAI2, MED23, CYP24A1, KANK1, B3GALT4, SCAF8, SBSPON, CBX3, IBTK,
JADE3, PCGF3, ZNF287, TUG1, ADGRG6, NSMAF, SERINC5, SPG7, CNOT6, GGNBP2, RBBP6, MDC1, NONO, PRR14L, INSL4, DHRS2, CRTC3, DNMT1, ZSCAN31, FRK, ZNF266, QRICH1, ZNF492, SMARCA2, DDX18,
DDI2, NEMP1, XPO1, SPOP, LGSN, RBM6, TRPS1, TXNRD3, CFAP69, UBE2Z, PACSIN2, DCLK2, EHD3, NFIB, TTC9, PSPC1, SLC9A8, TBC1D30, MTIF2, MORF4L1, RANBP2, RAB11FIP2, MYRIP, PLA2G12A, CCNJ,
MCM7, IGF2R, KLHDC10, LEF1, FNBP1L, FARP2, EP400, INSR, DAPP1

Decreased expression (203):
DLGAP5, KLHDC3, SELENOW, PSMG1, MEA1, UROS, MILR1, RTL8C, NAA10, AP1S1, PFN1, MRPS18A, GET3, GCDH, LY6H, SNAI1, RRAS, PIN1, MYL9, HIKESHI, CNPY3, DRG2, ZFPL1, ALDH6A1, PREPL,
ICAM3, MECR, CALM3, GATC, HAND1, C19orf53, GAMT, CDKN2B, LSM4, PRPS1, MAG, ZNRD2, TMEM160, TAC3, WDR48, RAB5C, MED6, NABP2, TBCC, DDC, RNASEH2A, ACOT8, YIF1A, DDX49, CDK4,
GABRR2, BRSK2, AKIP1, BANF1, AP1S2, PRNP, HSD17B8, MZB1, MRPS12, NR0B2, LGALS4, XRCC4, SUPT3H, CHI3L2, SCN3B, PSMD8, JAM2, NR4A3, SSBP2, BST1, ERI3, RNF5, FANCA, CDC123, CTNS,
PPARA, SIRT2, CAMKMT, NDUFB7, FLRT2, DSTN, LAGE3, CDKN2A, AKR1A1, GSN, ANAPC15, FHL1, GLRA2, ANKRD1, VEGFB, PKIA, RARA, CLU, EMC6, PDK1, ROBO3, ARF3, STX1A, HYAL1, SLC39A4,
EVI2A, FKBP1A, AK2, RPAIN, CHRNB1, EDIL3, NCS1, MRPL2, RHO, RENBP, GCNT4, DHCR7, EXOSC5, POLR2J2, OXSR1, BDH1, ACTB, RSU1, TSPAN31, DMBT1, SSR3, KCNK10, VIL1, CLDN18, LRRN3,
DDA1, GNS, YIPF5, MYO7A, EDEM2, IRF8, SLC12A8, RPS6KB2, GADD45GIP1, TBC1D29P, PDSS1, COMMD9, ZMAT5, RAB8B, CDK2AP2, ITPK1, GNG4, ATP5F1C, AIF1, STXBP1, CHMP1B, SLC12A5, PSMC4, GPN3, PCYT2,
EIF3K, RBBP9, PFDN6, APH1A, NEUROD6, SIGLEC7, PQBP1, IKZF5, RASA3, LAMTOR2, ENSA, YWHAE, COPE, PPP3R1, SNRPB, CREM, EPHA4, CALR, GMDS, TADA3, ST3GAL5, DNASE2, TOLLIP, ROGDI, TSC22D3,
EIF4EBP1, SLC22A7, RYR1, KRTAP1-1, ST7L, EDF1, SUCLG1, GAP43, CD300A, CCRL2, ICOSLG, ST6GALNAC4, ATG101, CHGA, UBE2M, IL32, LCT, KCTD12, EIF2B3, CALY, IQSEC3, LIN37, PLEK2, REEP5, GOT1,
TIMP2, NPY, ARPP21
